meclofenamic acid-1445
Homo sapiens, Harmonizome dataset CMAP Signatures of Differentially Expressed Genes for Small Molecules

Set type: small molecule perturbation
Association: gene-small molecule associations by differential expression of gene following small molecule perturbation
Measurement: gene expression by microarray

Increased expression (98):
ABCA1, ACOT11, AGPAT3, AKAP7, ALKBH4, ARVCF, ATP6V1D, B4GALT4, B4GALT7, BAHCC1, BCL3, BICDL1, C6, CA12, CA7, CCDC177, CD40, CLDN7, CPSF6, CUL4B, DDX3X, DEPTOR, DGCR11, DIO2, DIP2C,
DTNA, EDA, EFR3B, EIF4E2, EPOR, FAM3A, FAM76A, FLOT2, GINS3, GK, GNA11, GNG4, GOSR2, GRK5, HFE, HLA-DOA, HNRNPUL2, IPO8, KCNJ3, KCTD20, KIR2DL3, LDOC1, LEFTY2, LINC03124, LOC390998,
MARK4, MED18, MYOC, NFATC4, NMD3, NR2F2, ONECUT2, PAFAH2, PCGF2, PCOTH, PCSK7, PEX1, PKNOX2, PLCD1, PRKAG2, PRPH2, PRY, RAB11FIP3, RAMP3, RASGRP2, RRP1B, RSPH6A, SEC23A, SH2D1A, SKAP1,
SLC13A3, SLC6A3, SNAP23, STAC, SUGP1, SYP, SYT13, TET3, TGFB3, TM7SF2, TMEM156, TNFAIP6, TOX4, TUBA4B, UPK1B, URI1, VARS1, VCX2, VGF, YIPF1, ZBTB7A, ZC3H12A, ZNF248

Decreased expression (100):
GBA1LP, POLD1, HK1, CDC42SE1, CCNT1, ST7, SEMA4D, FAM53B, ARHGAP4, CYTH2, REPIN1, MAFB, TST, MAGT1, SIPA1, DPYD, P2RY6, RLIG1, SERTAD3, TPRA1, HELLS, NAGPA, POLR3D, MMP9, LTBR,
NMB, CEP72, MAP3K4, IFNA17, GTF2F2, ABHD3, KLF13, TERT, RAB11FIP5, FCGR2A, SLC16A10, FCHO1, CNP, TAOK1, SLC26A2, WBP2, DDB2, PLAG1, CDKN2AIP, NR1H2, B4GALT2, CISH, BCKDK, HIRA, IFITM3,
LRP10, PRKX, MCM9, LMO2, CAPN15, CUEDC2, IL2RG, CDCA3, DHX32, CLPB, PAK1IP1, OXR1, TUBA3C, MYL12B, MUL1, PCBD1, BCL7C, LONRF3, RWDD3, RABGGTA, YIPF5, SETD1B, BATF3, SNAP29, TMEM158,
SLC25A24, ZNF273, SPC25, SKI, FAM114A2, THOP1, GTF3C5, DUSP22, MXRA8, MAP3K11, PIGP, ISCU, MMP2, TTC23, GMEB1, ANPEP, GCLM, C2CD3, AP5S1, CEP85, RPS6KB2, TRHDE, GATAD2A, TRAPPC12, MT1HL1
